Organism: Homo sapiens
Source: Harmonizome dataset Carcinogenome Chemical Perturbation Carcinogenicity Signatures
Set type: small molecule perturbation
Association: gene-small molecule perturbation associations by differential expression of gene following small molecule perturbation
Measurement: gene expression by L1000 assay

Increased expression (36):
- MAP7 (microtubule associated protein 7)
- CBR3 (carbonyl reductase 3)
- CCL2 (C-C motif chemokine ligand 2)
- RRS1 (regulator of ribosome synthesis 1)
- ABCC5 (ATP binding cassette subfamily C member 5)
- ANO1 (anoctamin 1)
- EPHA3 (EPH receptor A3)
- CYCS (cytochrome c, somatic)
- JADE2 (jade family PHD finger 2)
- DYNLT3 (dynein light chain Tctex-type 3)
- SRC (SRC proto-oncogene, non-receptor tyrosine kinase)
- UBR7 (ubiquitin protein ligase E3 component n-recognin 7)
- DIPK1A (divergent protein kinase domain 1A)
- MLLT11 (MLLT11 transcription factor 7 cofactor)
- PRKCH (protein kinase C eta)
- TIMP2 (TIMP metallopeptidase inhibitor 2)
- IQGAP1 (IQ motif containing GTPase activating protein 1)
- LCN2 (lipocalin 2)
- SHB (SH2 domain containing adaptor protein B)
- NFATC4 (nuclear factor of activated T cells 4)
- KCNK1 (potassium two pore domain channel subfamily K member 1)
- STAP2 (signal transducing adaptor family member 2)
- NFIL3 (nuclear factor, interleukin 3 regulated)
- CHAC1 (ChaC glutathione specific gamma-glutamylcyclotransferase 1)
- P4HTM (prolyl 4-hydroxylase, transmembrane)
- ETS1 (ETS proto-oncogene 1, transcription factor)
- KIF14 (kinesin family member 14)
- TIAM1 (TIAM Rac1 associated GEF 1)
- PRKCD (protein kinase C delta)
- DDX10 (DEAD-box helicase 10)
- FCHO1 (FCH and mu domain containing endocytic adaptor 1)
- TAS2R10 (taste 2 receptor member 10)
- RNF113A (ring finger protein 113A)
- ADAMTSL2 (ADAMTS like 2)
- TRIM13 (tripartite motif containing 13)
- UBE2A (ubiquitin conjugating enzyme E2 A)

Decreased expression (26):
TLCD3A PCCB CASP7 DNM1L CCNB2 BLCAP RRP12 ADI1 CDC20 SLC35F2 ST6GALNAC2 ISOC1 PECR TXNDC9 CD320 MAP4K4 IFRD2 ZNF586 CLTB NGRN AKAP8 APOE NFKBIA DDB2 HMOX1
IFT88

Set: CRCGN014_HEPG2_3H:A12
phenylephrine 40.8 um perturbation at 3 h in HEPG2 (Carcinogenome)
